# ergocalciferol

Organism: Homo sapiens
Source: DSigDB
Evidence: expression signature from Connectivity Map microarrays

Up in HL60 cells (2):
- COPA (coat protein complex I subunit alpha)
- SLC16A3 (solute carrier family 16 member 3)

Up in MCF7 cells (1):
IFIT1

Down in PC3 cells (5):
- CANX (calnexin)
- PXN (paxillin)
- RDX (radixin)
- SKP2 (S-phase kinase associated protein 2)
- YWHAE (tyrosine 3-monooxygenase/tryptophan 5-monooxygenase activation protein epsilon)

Up in PC3 cells (2):
HMOX1, EEF1E1
